Set: CPC019 PC3 6H-BRD-K28377013-10.0
Species: Homo sapiens
Database: Enrichr library LINCS L1000 Chem Pert
Set type: genes differentially expressed after treatment with a drug or compound
Resource: https://clue.io/

Up-regulated or higher (22):
ADH5, APMAP, APOE, CBFA2T2, CDC14B, CHRDL1, CKB, CLCNKB, COPZ2, DSG2, DTNA, EAPP, ECH1, FAM234B, HLA-DRA, MIS18A, NAXD, NOTCH1, NR2E3, PKLR, WNT7A, WWOX

Down-regulated or lower (16):
- ARL3 (ARF like GTPase 3)
- ASGR2 (asialoglycoprotein receptor 2)
- ATP2B1 (ATPase plasma membrane Ca2+ transporting 1)
- ATP6V0C (ATPase H+ transporting V0 subunit c)
- BABAM2 (BRISC and BRCA1 A complex member 2)
- CAPNS1 (calpain small subunit 1)
- CHRNG (cholinergic receptor nicotinic gamma subunit)
- CRYAB (crystallin alpha B)
- DCAF8 (DDB1 and CUL4 associated factor 8)
- DYRK2 (dual specificity tyrosine phosphorylation regulated kinase 2)
- ENTPD4 (ectonucleoside triphosphate diphosphohydrolase 4)
- EPHB1 (EPH receptor B1)
- EPRS1 (glutamyl-prolyl-tRNA synthetase 1)
- GNG5 (G protein subunit gamma 5)
- IL27RA (interleukin 27 receptor subunit alpha)
- NR3C2 (nuclear receptor subfamily 3 group C member 2)
